Organism: Homo sapiens
Source: Enrichr library LINCS L1000 Chem Pert
Set type: genes differentially expressed after treatment with a drug or compound
Resource: https://clue.io/

Up-regulated or higher (44):
SF1, KRT14, KLHL21, NFIL3, MMP7, FOXO1, SERPINF1, VCAN, DUSP6, TRIM29, STX1A, KRT6B, TFPI, POSTN, NUPR1, QPCT, EIF5A, COL5A2, CBLB, ISLR, SFRP4, NBL1, DCN, SLC25A6, FAM171A1,
TCN1, CTSK, MAMLD1, HMOX1, PXDN, CAPN1, LXN, CCND2, PDGFRA, SOX4, S100A9, GPR137B, CRISPLD2, DARS1, CYP1B1, CEP68, CHRDL1, WASHC4, IGFBP1

Down-regulated or lower (39):
SCG2, TFRC, A2M, CLU, PEX11A, CPM, MAT2A, TNS3, RTN1, HILPDA, KRT18, CSRP2, CAMK2N1, TIPARP, GPRC5A, FEZ2, DUSP14, PEG10, HEG1, PFKFB3, CCL2, KIAA0232, GADD45B, PCK1, FGFR2,
SPINK1, PPIC, GRB7, EDN1, CDC25A, ANPEP, GSTA1, HSPA1A, IGFBP5, F3, C3, MN1, CYCS, DDIT4

Set: LJP006 HS578T 3H-PI-103-10
